L-779450
Homo sapiens, Enrichr library Proteomics Drug Atlas 2023

Set type: proteins whose abundance changes after treatment with a compound
Resource: https://www.nature.com/articles/s41587-022-01539-0

Up-regulated or higher (149):
ABAT ABLIM2 ACSF2 ACVR1B AHNAK2 ALDH3B1 ALDH6A1 APLP2 APOB APOE APP ARG2 ARVCF CAPN5 CASTOR2 CCDC102A CCNI CD63 CDA CDKN1B CLIC3 CLU CNEP1R1 CTSA CTSZ
CXADR CYP1A1 DAAM1 DHRS1 DHRS2 DLEC1 DNAAF3 DNAJB2 DPYSL2 DTX3L ELF3 ELK4 ELMO3 FAM117A FBXL20 FGFBP1 FGFR4 FGG FTH1 FTL FZD2 FZD7 GALNS GINM1 GJC1
GNS GPRC5C GRN GSDME GSN H6PD HABP4 HECA HSPG2 IFIT1 IFITM3 IFNGR1 IL10RB IRF9 ITM2C KANK2 KLHDC8B L1CAM LAMB2 LGALS3BP LIPA LMBRD1 LPIN1 LRP10 LRP11
LSS MAN1A1 MAP2 MEGF8 MEX3C MFGE8 MFSD6 MTHFR MVK MVP NBR1 NCOA4 NDFIP1 NEO1 NR3C1 OPTN PAH PAM PARP9 PBXIP1 PCDH1 PCMTD1 PCMTD2 PDCD4 PDGFRL
PGM2L1 PIK3C2B PLCD1 PLD1 PPL PSAP PSMB10 PSMB9 PTPRD PTPRF PTPRS RAB26 RAB5B RBL2 RNASET2 RNF13 RNF167 SCD SDCBP SDHAF4 SEMA3C SERINC1 SHFL SLC26A11 SLC49A4
SLC67A1 SLFN5 SNCA SPINT2 STAT2 SYTL1 TAX1BP1 TGFBR1 TJP3 TM7SF2 TM7SF3 TMEM106B TMT1A TNFRSF21 TRIM2 TRPM4 TSC22D4 TSPAN15 TSPAN3 TTC9 TTYH3 VWA5A VWA5B2 ZNF397

Down-regulated or lower (148):
DNA2, LRR1, ATAD2, IFRD2, TTK, ARHGAP19, TPX2, RAD54B, AMD1, CCNB2, CDC7, PPP1R15B, DLGAP5, JUNB, MLPH, DTL, MCM10, ZUP1, MGA, FANCM, BIRC5, BCAR3, SPRY4, PPRC1, SGO1,
F3, CHAC1, CEBPB, ZNF507, CDCA8, USP1, CENPE, PHLDA2, PRR11, RUNX1, CCNF, SGO2, TNS4, CDCA2, ARHGAP11A, SERPINE1, KNL1, CDC6, SATB2, KIF2C, PLK1, DUSP6, UBE2S, PLEKHG2, PCSK5,
STIL, TROAP, CKAP2, MAFF, PIM1, BUB1, RAD51, WDR76, SACK1D, ENC1, MYBL2, PTTG1, KIF18A, DBF4, SYTL3, HMMR, CDC20, MIS18BP1, SMTN, SHCBP1, CENPF, KIF20A, BAIAP2, ZSCAN32, KIFC1,
CDCA5, TACC3, PCLAF, NKIRAS1, AEN, LYSMD2, SPDL1, AURKA, KIF20B, CLSPN, EGR1, SLF1, UBE2C, KIF22, ORC6, FOXM1, KIF18B, EXO1, GMNN, CDKN3, ECT2, CCNA2, ESCO2, UHRF1, KPNA2,
UCK2, TK1, RFWD3, RAD51AP1, NUSAP1, COX7A2, TNFRSF12A, COL11A1, RAD54L, MELK, TTLL4, ETV5, KIF11, DIAPH3, ZRANB1, SASS6, INCENP, USP37, ESPL1, TIPE1, TOP2A, UBE2T, DONSON, DUSP4, MYC,
DEPDC1, CARD10, SUV39H1, DCLRE1A, CDC25B, ASPM, SKP2, AURKB, RRM2, SLBP, ANLN, BUB1B, FBXO5, GTSE1, CKAP2L, CCNB1, ZFP36L1, PIMREG, ETS2, ABCC9, PRC1, PRELID1, FOSL1
